Organism: Homo sapiens
Source: Enrichr library RNAseq Automatic GEO Signatures Human
Set type: genes differentially expressed between conditions of a GEO RNA-seq study

Up-regulated or higher (249):
PKIB, FAM219A, NFKB2, AP000769.1, NWD1, DGKG, KIAA0319, MLLT11, DPP3, BHLHE40, FTL, LGALS3BP, QRFPR, GNGT2, PER1, SRXN1, PRR13, PSMD3, FOSB, RSPO3, PSMD1, ZFAND5, RPL4P1, C3AR1, ARTN,
PSMC2, CD68, HLA-DMB, MOAP1, FOS, SCNN1G, MYORG, STK40, ATP2B4, NXPE3, MMP25, TRIM16L, COG7, PALM3, AREG, UTS2, FBXO32, PDE4C, UBE2L6, DYNLRB1, ZSWIM6, SLC12A8, MAFG, PSMD2, BTN3A3,
ALK, NFKB1, XXYLT1, KLF10, MAP1A, ELN, DNAJC2, CD36, HBEGF, TCIM, JCAD, TIMP3, TRIM25, AK7, CXCL8, RHBDD3, DNAJC12, FOXO4, MCL1, RHOH, ANK1, ARHGAP31, S1PR3, BRF2, TXNL1,
PRRG4, TBX18, TMEM229A, TRIB3, SPMIP6, RAB3IL1, KDM6B, PRR5L, IL1A, SLC25A32, SPRED2, SIRPA, PHTF1, PSMB2, FEZF1, CACNA1I, ATXN7L1, FGF11, CA8, DUSP2, KCNE4, DOCK10, ATG9A, GBP2, CNNM4,
OCIAD2, KCNE3, MMP1, NPY, CEP126, PHLDA1, RGS16, GABARAPL1, HTATIP2, LRP4, CREM, NFKBIA, SLC2A3, BTN3A2, TSC22D3, CCDC150P1, SSPN, LPAR1, ETV3, TMEM71, C1orf226, MICB, ADAMTS1, TYSND1, PSMB4,
SPG21, KCTD20, SLC6A9, STC2, WSB2, LRFN5, ADAMTS4, GPX8, CCDC85B, PDE4B, MIGA1, NGFR, EPDR1, IER3, CCK, PTBP2, PTGS2, SPINT1, CH507-42P11.8, MLKL, PIK3CB, NR4A3, PSMC6, STOX2, PPP1R15A,
LRIG1, ITGA5, HKDC1, IL32, POLR3G, TNFAIP3, LOXHD1, ULK2, PSPH, E2F3, NFS1, COLGALT2, SAA2, RP11-443P15.2, CARD8, PFN2, B4GALNT1, FREM2, GRAMD1B, GSR, NDNF, RAB7B, TFEC, TUBA4A, TBC1D1,
YRDC, GCNT4, NSFL1C, ATP6V0E2, NPY1R, SOD2, MDK, CSRNP1, KRT8, N4BP2, PSMD14, SHROOM4, ABHD4, ISM2, CDS1, CHRNA9, APELA, PPP1R3F, AMER2, FLYWCH1, MTPN, MMP10, NR4A2, GFRA2, MROH2A,
CHMP1B, EPOR, TAPBP, NFE2L2, ZFP42, TRIB1, FOSL1, POMP, LMLN, ITPRIP, IL1B, MCUR1, LAMB3, DUSP6, EGR1, LDLR, DHRS13, JOSD1, NOS1AP, MAFF, SSH1, CTD-2557P19.4, MMP3, EGF, SHANK1,
PLXDC2, SKIL, MORN4, ARHGEF1, NPY5R, NR4A1, SACK1G, UNKL, COL25A1, PAPPA, GPR160, CTSS, TFPI2, CHAC1, SLC12A6, FBXO41, NR0B1, ABLIM2, PLAA, VCP, EVI5L, MMP8, PKP2, IGF1

Down-regulated or lower (250):
ABCC3 AC007325.2 AC240274.1 ACTA2 ACTG1 ACTG2 ADAM19 ADAMTS15 ADARB1 ADGRG2 AHNAK AHNAK2 AJUBA AKAP12 ALDH1L1 ALPK2 AMOTL1 ANKRD10 ANKRD13A ANO1 AP1G2 APLP1 ARGLU1 ARHGEF17 ARHGEF40
ARSJ ASL ASS1 ASTN1 ATP2B1 ATP8B1 AXL BACE1 BCAM BGN BMP1 BOK CA11 CACNG4 CALD1 CAPRIN2 CARMIL2 CASP2 CBLB CCDC107 CCDC57 CCNA1 CCNL2 CD44 CDC42EP4
CDK5RAP3 CEACAM6 CELSR1 CERS5 CLVS2 CNN2 CNN3 COL12A1 COL16A1 COL18A1 COL21A1 COL6A1 COL6A2 COL6A3 CORO2B CPE CPXM1 CRIM1 CRMP1 CTDSP1 CTSF CUEDC1 CXCR5 CXXC5 CYFIP2
CYTH3 DAB2 DAB2IP DCAF5 DDAH1 DDX17 DLX6 DNAH9 DOCK5 DOK5 DPYSL3 DRAXIN EFEMP2 EFHC1 EHD4 ELOVL5 ENDOD1 EPB41L5 EPHA4 EPS8 ERCC2 FAM20C FBLN5 FBLN7 FERMT2
FGFR1 FGFR3 FILIP1L FKBP10 FKBP9P1 FLNA FLNB FLNC FLT1 FRMD4A FRMD8 FRZB FSD1 FSTL1 FSTL3 FYN FZR1 GAP43 GLI2 GOLIM4 GRAMD4 GUSB H1-0 HR HSPA1A
HSPA1B HSPA2 IGSF8 IL4R ILK ISYNA1 ITGA1 ITGA7 ITGB8 ITM2C KCTD10 KIAA1217 LAMA5 LAMC1 LONRF2 LOXL2 LRP1 LRRC8D LUC7L LUC7L3 MAGED4 MAP4K3 MATCAP1 MCAM MEIS1
METRNL MICAL1 MICAL2 MRC2 MRGPRF MSTO1 MTCL1 MUM1 MYH9 MYO15B MYO1B MYO1E NBPF1 NBPF19 NEDD9 NELL2 NISCH NMT2 NPAS4 NPTX1 NT5E NTM OLFML2B OS9 P3H3
PCDH10 PCOLCE PCSK7 PDE8B PEPD PHF2 PHLDB1 PHLDB2 PITPNM1 PKD2 PLAUR PLD2 PLEKHG3 PLIN5 PNMA1 PRRC1 PRSS23 PTPN9 RASA3 RBP1 RIMS3 RIN2 RNF187 ROR2 SCHIP1
SCYL1 SEC14L2 SEMA3B SEMA6D SERPINF1 SERTM1 SGSH SH3RF1 SIAE SLC25A29 SLC5A3 SLC7A3 SMAD3 SMARCD2 SNED1 SOX13 SOX8 SPATA20 SPECC1L SPHKAP SPOCK1 SPTAN1 SPTBN5 SYNDIG1 SYNJ2
SYT6 TAGLN TGFBR1 THAP12 THBS1 THBS3 TJP1 TM6SF1 TMEM200A TNC TPCN2 TPM1 TRAK2 TRAM2 TRIL TUBB3 UHRF1 VASP VCL VGLL3 WDR6 XKR4 ZC3H13 ZMIZ1 ZSCAN9

Gene set: Phf2 Repressed Ews Fli1 GSE156387 1
Study: GSE156387
